Organism: Homo sapiens
Source: Harmonizome dataset LINCS L1000 CMAP Chemical Perturbation Consensus Signatures
Set type: small molecule perturbation
Association: gene-small molecule associations by differential expression of gene following small molecule perturbation
Measurement: gene expression by L1000 assay

Increased expression (2):
COPS7A, XIC

Decreased expression (4):
- RPS4Y1 (ribosomal protein S4 Y-linked 1)
- EIF1AY (eukaryotic translation initiation factor 1A Y-linked)
- GLI2 (GLI family zinc finger 2)
- PRKY (protein kinase Y-linked (pseudogene))

Gene list: butirosin
